Organism: Homo sapiens
Source: Harmonizome dataset Tahoe Therapeutics Tahoe 100M Perturbation Atlas
Set type: drug perturbation
Association: gene-drug perturbation associations by differential expression of gene following drug perturbation
Measurement: gene expression by RNA-seq

Increased expression (100):
MEST EEF2 HSP90AB1 VIM PABPC1 VEGFA TSHZ2 HMGA2 CADM2 GAPDH ENO1 PDE4D NFAT5 TRIO UTRN PDE4B ZFAND3 SAMD4A FBXL17 UBC GSE1 EGFR LPP EEF1A1 METTL15
CRIM1 ZBTB20 FER RPS2 HNRNPA1 TSC22D1 TBC1D5 BCAS3 SFPQ PCDH7 PRKN VPS13B EGR1 ARIH1 VPS13D VCL MACF1 NPM1 EXT1 MYOF PRKDC HIVEP2 GPHN BTBD9 RPL3
RACK1 RPS4X EIF4G2 MSRB3 DST VMP1 HUWE1 SFTPA2 DOCK1 SEM1 PPP1R9A LIMS1 COPA THSD4 ARID1B EXOC6B KCNE4 AGO3 RAD51B RPS12 POTEF UMAD1 PKM PCBP2 SIK3
MED13 THBS1 RABGEF1 LGALS12 SF3B1 GMDS FOXP1 ANKS1B FBXL7 CUBN CLIC4 TIAM2 ZFP36L1 CDK6 INTS6 MYO9A CTNNA1 BPTF EEF1G ITGAV DYNC1H1 PARD3 SOS1 ALCAM ELOVL5

Decreased expression (100):
- PEG10 (paternally expressed 10)
- CENPF (centromere protein F)
- TEAD1 (TEA domain transcription factor 1)
- PRKG1 (protein kinase cGMP-dependent 1)
- NFIB (nuclear factor I B)
- HSP90AA1 (heat shock protein 90 alpha family class A member 1)
- MGP (matrix Gla protein)
- PTMA (prothymosin alpha)
- ZFHX3 (zinc finger homeobox 3)
- LINGO2 (leucine rich repeat and Ig domain containing 2)
- ZEB1 (zinc finger E-box binding homeobox 1)
- ARL6IP1 (ARL6 interacting reticulophagy regulator 1)
- WSB1 (WD repeat and SOCS box containing 1)
- FGFR1 (fibroblast growth factor receptor 1)
- MTUS1 (microtubule associated scaffold protein 1)
- RBPJ (recombination signal binding protein for immunoglobulin kappa J region)
- COL1A2 (collagen type I alpha 2 chain)
- SMC4 (structural maintenance of chromosomes 4)
- IMMP2L (inner mitochondrial membrane peptidase subunit 2)
- FLNB (filamin B)
- TOP2A (DNA topoisomerase II alpha)
- REV3L (REV3 like, DNA directed polymerase zeta catalytic subunit)
- FNDC3B (fibronectin type III domain containing 3B)
- SCD (stearoyl-CoA desaturase)
- KIF20B (kinesin family member 20B)
- PIAS2 (protein inhibitor of activated STAT 2)
- SOBP (sine oculis binding protein homolog)
- MARCHF6 (membrane associated ring-CH-type finger 6)
- IGF2R (insulin like growth factor 2 receptor)
- TPK1 (thiamin pyrophosphokinase 1)
- RNF130 (ring finger protein 130)
- MEOX2 (mesenchyme homeobox 2)
- SPRY4 (sprouty RTK signaling antagonist 4)
- NAMPT (nicotinamide phosphoribosyltransferase)
- RSU1 (Ras suppressor protein 1)
- PRLR (prolactin receptor)
- LCORL (ligand dependent nuclear receptor corepressor like)
- HSPA5 (heat shock protein family A (Hsp70) member 5)
- NFIA (nuclear factor I A)
- KPNB1 (karyopherin subunit beta 1)
- NDFIP1 (Nedd4 family interacting protein 1)
- MED13L (mediator complex subunit 13L)
- TET2 (tet methylcytosine dioxygenase 2)
- DIAPH3 (diaphanous related formin 3)
- TMEM41B (transmembrane protein 41B)
- RBM25 (RNA binding motif protein 25)
- SEPTIN7 (septin 7)
- RHEB (Ras homolog, mTORC1 binding)
- RPL35A (ribosomal protein L35a)
- HELZ (helicase with zinc finger)
- QKI (QKI, KH domain containing RNA binding)
- TENT4A (terminal nucleotidyltransferase 4A)
- PLS3 (plastin 3)
- INSIG2 (insulin induced gene 2)
- B3GALT1 (beta-1,3-galactosyltransferase 1)
- SEPTIN11 (septin 11)
- TRA2A (transformer 2 alpha homolog)
- GPCPD1 (glycerophosphocholine phosphodiesterase 1)
- KDM5B (lysine demethylase 5B)
- IER3 (immediate early response 3)
- PUM2 (pumilio RNA binding family member 2)
- MAP4K5 (mitogen-activated protein kinase kinase kinase kinase 5)
- NFATC3 (nuclear factor of activated T cells 3)
- TTC3 (tetratricopeptide repeat domain 3)
- CENPE (centromere protein E)
- KMT2E (lysine methyltransferase 2E (inactive))
- CREM (cAMP responsive element modulator)
- PIK3C2A (phosphatidylinositol-4-phosphate 3-kinase catalytic subunit type 2 alpha)
- AP3B1 (adaptor related protein complex 3 subunit beta 1)
- NUCKS1 (nuclear casein kinase and cyclin dependent kinase substrate 1)
- TMSB10 (thymosin beta 10)
- TET1 (tet methylcytosine dioxygenase 1)
- TAF1D (TATA-box binding protein associated factor, RNA polymerase I subunit D)
- ACACA (acetyl-CoA carboxylase alpha)
- P4HA2 (prolyl 4-hydroxylase subunit alpha 2)
- FUT8 (fucosyltransferase 8)
- PTPRF (protein tyrosine phosphatase receptor type F)
- HMGB2 (high mobility group box 2)
- KIF11 (kinesin family member 11)
- NHSL1 (NHS like 1)
- GAS2L3 (growth arrest specific 2 like 3)
- JAM3 (junctional adhesion molecule 3)
- PGK1 (phosphoglycerate kinase 1)
- GNG2 (G protein subunit gamma 2)
- MTDH (metadherin)
- PRELID2 (PRELI domain containing 2)
- KDM3A (lysine demethylase 3A)
- CLMP (CXADR like cell adhesion molecule)
- ATP8A1 (ATPase phospholipid transporting 8A1)
- MAP1B (microtubule associated protein 1B)
- RBM27 (RNA binding motif protein 27)
- ATP6V0E1 (ATPase H+ transporting V0 subunit e1)
- HNRNPD (heterogeneous nuclear ribonucleoprotein D)
- CNOT2 (CCR4-NOT transcription complex subunit 2)
- SLC25A36 (solute carrier family 25 member 36)
- FKBP10 (FKBP prolyl isomerase 10)
- BUB3 (BUB3 mitotic checkpoint protein)
- RFX7 (regulatory factor X7)
- BRD8 (bromodomain containing 8)
- RRBP1 (ribosome binding protein 1)

Set: 4EGI-1_AN3 CA
4EGI-1 perturbation in AN3 CA cell line (Tahoe Therapeutics)
